Organism: Homo sapiens
Source: Harmonizome dataset Tahoe Therapeutics Tahoe 100M Perturbation Atlas
Set type: drug perturbation
Association: gene-drug perturbation associations by differential expression of gene following drug perturbation
Measurement: gene expression by RNA-seq

Increased expression (100):
- PTMA (prothymosin alpha)
- HSP90AA1 (heat shock protein 90 alpha family class A member 1)
- VIM (vimentin)
- FAM13A (family with sequence similarity 13 member A)
- RPS6 (ribosomal protein S6)
- RPL35A (ribosomal protein L35a)
- HSP90AB1 (heat shock protein 90 alpha family class B member 1)
- HSP90B1 (heat shock protein 90 beta family member 1)
- B2M (beta-2-microglobulin)
- RNF145 (ring finger protein 145)
- HELZ (helicase with zinc finger)
- RPL19 (ribosomal protein L19)
- RPL36A (ribosomal protein L36a)
- UBR5 (ubiquitin protein ligase E3 component n-recognin 5)
- ARID4B (AT-rich interaction domain 4B)
- KMT2C (lysine methyltransferase 2C)
- EIF1 (eukaryotic translation initiation factor 1)
- ENO1 (enolase 1)
- RPS12 (ribosomal protein S12)
- EEF1A1 (eukaryotic translation elongation factor 1 alpha 1)
- TPT1 (tumor protein, translationally-controlled 1)
- NDRG1 (N-myc downstream regulated 1)
- RPLP0 (ribosomal protein lateral stalk subunit P0)
- P4HA1 (prolyl 4-hydroxylase subunit alpha 1)
- GPBP1 (GC-rich promoter binding protein 1)
- RPS8 (ribosomal protein S8)
- RPL26 (ribosomal protein L26)
- SPAG9 (sperm associated antigen 9)
- HSPA9 (heat shock protein family A (Hsp70) member 9)
- TOP2A (DNA topoisomerase II alpha)
- NPEPPS (aminopeptidase puromycin sensitive)
- NUCKS1 (nuclear casein kinase and cyclin dependent kinase substrate 1)
- DCAF7 (DDB1 and CUL4 associated factor 7)
- HMGB2 (high mobility group box 2)
- RSRC2 (arginine and serine rich coiled-coil 2)
- RPS3 (ribosomal protein S3)
- NOP58 (NOP58 ribonucleoprotein)
- RPL31 (ribosomal protein L31)
- HNRNPH1 (heterogeneous nuclear ribonucleoprotein H1)
- RACK1 (receptor for activated C kinase 1)
- RPLP1 (ribosomal protein lateral stalk subunit P1)
- PGK1 (phosphoglycerate kinase 1)
- NGLY1 (N-glycanase 1)
- PTP4A2 (protein tyrosine phosphatase 4A2)
- RPL37A (ribosomal protein L37a)
- HSPA5 (heat shock protein family A (Hsp70) member 5)
- LOC102724023 (glutamine amidotransferase class 1 domain containing 3B)
- RPL7 (ribosomal protein L7)
- HSPD1 (heat shock protein family D (Hsp60) member 1)
- WAC (WW domain containing adaptor with coiled-coil)
- COG5 (component of oligomeric golgi complex 5)
- RPS27A (ribosomal protein S27a)
- SCAF11 (SR-related CTD associated factor 11)
- RBPJ (recombination signal binding protein for immunoglobulin kappa J region)
- ANKRD11 (ankyrin repeat domain 11)
- AKAP13 (A-kinase anchoring protein 13)
- ZNF292 (zinc finger protein 292)
- TPR (translocated promoter region, nuclear basket protein)
- S100A6 (S100 calcium binding protein A6)
- ZFAND3 (zinc finger AN1-type containing 3)
- NIPBL (NIPBL cohesin loading factor)
- ANKHD1 (ankyrin repeat and KH domain containing 1)
- FXR1 (FMR1 autosomal homolog 1)
- HNRNPU (heterogeneous nuclear ribonucleoprotein U)
- MYCN (MYCN proto-oncogene, bHLH transcription factor)
- ERRFI1 (ERBB receptor feedback inhibitor 1)
- KDM3A (lysine demethylase 3A)
- LUC7L3 (LUC7 like 3 pre-mRNA splicing factor)
- RPS16 (ribosomal protein S16)
- TMSB10 (thymosin beta 10)
- HNRNPH3 (heterogeneous nuclear ribonucleoprotein H3)
- DTNA (dystrobrevin alpha)
- PABPC1 (poly(A) binding protein cytoplasmic 1)
- NAP1L1 (nucleosome assembly protein 1 like 1)
- P4HB (prolyl 4-hydroxylase subunit beta)
- CHD1 (chromodomain helicase DNA binding protein 1)
- MLLT10 (MLLT10 histone lysine methyltransferase DOT1L cofactor)
- RBM25 (RNA binding motif protein 25)
- RPL37 (ribosomal protein L37)
- PDIA6 (protein disulfide isomerase family A member 6)
- PIK3C2A (phosphatidylinositol-4-phosphate 3-kinase catalytic subunit type 2 alpha)
- WSB1 (WD repeat and SOCS box containing 1)
- TRIM33 (tripartite motif containing 33)
- CBX3 (chromobox 3)
- RPS11 (ribosomal protein S11)
- STARD4 (StAR related lipid transfer domain containing 4)
- RPL7A (ribosomal protein L7a)
- SKIC3 (SKI3 subunit of superkiller complex)
- MYH9 (myosin heavy chain 9)
- NPM1 (nucleophosmin 1)
- MACF1 (microtubule actin crosslinking factor 1)
- CSNK1G1 (casein kinase 1 gamma 1)
- NUP58 (nucleoporin 58)
- RPL18 (ribosomal protein L18)
- ATRX (ATRX chromatin remodeler)
- MAP4K4 (mitogen-activated protein kinase kinase kinase kinase 4)
- MAP3K2 (mitogen-activated protein kinase kinase kinase 2)
- MT2A (metallothionein 2A)
- ITGB1 (integrin subunit beta 1)
- CDC27 (cell division cycle 27)

Decreased expression (100):
DDX1 FMN1 SYT1 MEIS2 NRG1 NALF1 IGF2 LGR5 CDH10 LSAMP TRIB2 LPIN1 PTPRD TRIO KLHL13 RNF213 NCAM2 UNC5C LINGO2 FRMD4A TLE4 TPST1 COL1A1 RBMS3 DPH6
PLPP1 SMYD3 TAS2R14 MAP1B SCD ANGPT1 ZBTB20 ST6GALNAC3 NREP IGF1R EEF2 ARID5B CEMIP2 PTPRE RPTOR VCL GLI3 PDE3A FNDC3A DNAH14 COL3A1 ADGRB3 PTPRK TBC1D5 RBMS1
CD46 STAT1 ZNF804A PRSS12 TULP4 PCBP2 RUNX1T1 SEPTIN9 NRP1 CSNK1D DDX5 SIK2 AOPEP COL18A1 GPC5 ADAMTS9 NPAS2 TRPS1 PHLDA1 MBD5 RALYL EPHA3 THSD4 LRFN5 CD55
MSI2 PCNX4 NCOR2 GLG1 TENM4 SCN9A TENT5A BRAF TCF7L2 SF3B3 SLC6A6 HIF1A LRP1B SOS1 PTEN DUSP10 ADNP ZNF652 DLC1 HAS2 GLCCI1 HAND2 RABGAP1L PSD3 COL6A1

Gene set: Plicamycin_CHP-212
Plicamycin perturbation in CHP-212 cell line (Tahoe Therapeutics)
